Set: Sarm Rad140 Ar Er GSE104177 1
Species: Homo sapiens
Database: Enrichr library RNAseq Automatic GEO Signatures Human
Study: GSE104177
Set type: genes differentially expressed between conditions of a GEO RNA-seq study

Up-regulated or higher (250):
PDE4B, SLC9A4, BRS3, ENPP5, BCRP3, ABHD3, FCRL6, CCDC9B, ACAD8, ADGRF1, CPVL, SOD2, KCNMB4, SMPDL3A, PARD3B, ABCC4, SLC41A2, PRKCH, GUCY1A1, NIPAL1, TEX13C, TRAM1, SLC44A3-AS1, IYD, RASGEF1B,
SHC2, SUSD6, CYP4F8, SUSD1, SEC16B, DNAJC3, NPNT, GALNT12, MAP3K5, AKR1B1, GSDMC, KAT2B, FUCA1, MEGF6, TGM2, ACSL1, AADAC, TAT, MUC20, TRIL, UGT2A3, ST6GAL1, SEC11C, TNFRSF21, MANSC1,
HPSE2, RP11-167N24.3, AQP3, HSD3BP2, GAGE13, CDC42EP3, DOCK4, ABRACL, ALPK3, MYBPC1, SDC1, SIPA1L2, KNDC1, TMPRSS2, LTBP1, ELL2, CA8, PM20D2, SOCS2, CEACAM1, AFMID, GLYATL2, NBPF13P, TUT7, IRGM,
RP11-1223D19.6, DIO1, C1orf116, GPCPD1, TMCC3, TMEM238L, AMY1C, AKR1C3, PGC, SMCO4, LRIG3, CLN5, RP11-416N13.1, ACSL3, CSGALNACT1, SPTBN5, MS4A18, ARRDC3, ZNF652, SDR16C5, SECISBP2L, ATP7A, DOCK3, RASGEF1A, FGF13,
MPV17L, CERS2, LY75, SORD, CPD, BIN1, STAC2, RASD2, MOGAT2, DDC, GCM1, CCPG1, SLC44A3, MTARC1, ADAM9, RAI2, SPINK8, NCEH1, PAPSS2, PLA2G4E, C1RL, ACSM1, HSD3B1, MET, SOD3,
LPXN, SGPP2, ERO1B, CAPN13, SAMD12, GABARAPL1, GULP1, GARIN1B, RHOQ, RAP1GAP, UGT2B25P, TM4SF18, RP11-308D16.2, BNIP3P18, CBR4, FMO5, PIK3C2B, GLYATL1P1, RP11-618I10.2, NR2F1, PHKG1, RRP7BP, GPR137B, TNS1, SBSN,
ANKH, B3GAT1, ASRGL1, SULT1C3, CEACAM5, PYGB, GRAMD2A, UGT2B28, PPP1R1A, TP53INP2, HIF1A, WWC1, PBXIP1, LYZ, UGT2B24P, FKBP5, LIN7A, CPE, CYP21A1P, TMEM63C, LIMCH1, UGT2B11, S100A9, SLPI, GPRC5C,
SERHL2, ATP13A5, IFNGR1, LPIN1, EMP1, FAM174B, ZBTB16, SLC15A2, YPEL2, SLC25A18, ALDH1A3, DIPK2A, VSTM2L, GUCY2EP, HSD17B2, LYN, KIAA0825, F3, P2RY1, PIGR, ARHGEF6, LPCAT3, ACSS3, SRD5A1, TSPAN6,
F2RL1, LRP11, MGAT4A, MAP1B, TNFSF10, ZNF518B, FASN, ABCC3, PTK2B, SCPEP1, MAOA, ACSS1, SCNN1A, ITFG1, TBC1D4, NPAS2, SCGB1D2, ZNF80, NETO2, CACNA1C, GLB1L2, ARB2A, SULT1C5P, SAT1, TMEM59,
IL13RA1, IQGAP2, CYTH3, APMAP, CLEC7A, SLC2A12, CACNB1, FLRT3, CLDN8, ARHGAP26, MYRFL, APLP2, TRIM67, MALT1, TMC5, ATP13A4, HSD3BP1, HSD3B2, HAO2, UAP1, TMEM62, ZKSCAN1, NCOA7, ACE2, SORD2P

Down-regulated or lower (250):
AGR3, ALDOA, ALYREF, AMZ1, ANLN, ANP32B, ANP32E, AP1AR, ARHGAP11A, ASF1B, ATAD2, ATP5MC2, AURKA, AURKB, BCAS4, BIRC5, BLM, BMP4, BMPR1B, BUB1, BUB1B, BZW2, C5AR2, CA10, CARD19,
CCDC170, CCNA2, CCNB1, CCNB2, CCNF, CD320, CDC20, CDC25B, CDC45, CDC6, CDCA2, CDCA3, CDCA5, CDCA8, CDK1, CDK2, CDKN3, CDT1, CENPE, CENPF, CENPI, CENPM, CENPN, CEP55, CIP2A,
CIT, CKAP2, CKAP2L, CKS1B, CKS2, DARS2, DCPH1, DDX39A, DEPDC1, DHFR, DIAPH3, DLGAP5, E2F1, E2F8, ECT2, EGR3, EIF4A1, EPS15L1, EPS8, ESPL1, ESR1, EXOSC2, FADS1, FANCA, FANCD2,
FANCI, FBL, FBXO5, FEN1, FGD3, FOXM1, GAS2L3, GINS1, GINS2, GREB1L, GTSE1, H2AX, H2AZ1, HELLS, HIRIP3, HMGB2, HMGN2, HMMR, HNRNPA1, HNRNPUL1, HROB, IGFBP2, IMPDH2, INCENP, IPO4,
IQGAP3, JPT1, KIF11, KIF14, KIF18A, KIF18B, KIF20A, KIF22, KIF23, KIF2C, KIF4A, KIFC1, KNL1, KNSTRN, KPNA2, KRT8, LIG1, LMNB1, LMNB2, MAD2L1, MAZ, MCM2, MCM3, MCM4, MCM5,
MCM7, MELK, MIF, MIS18BP1, MKI67, MTHFD1, MYB, MYBL2, MZT1, NCAPD2, NCAPG, NCAPG2, NCAPH, NDC80, NDE1, NEK2, NEURL1B, NLE1, NME1, NOP56, NPM1, NSD2, NUF2, NUSAP1, PA2G4,
PAFAH1B3, PAICS, PBK, PCLAF, PCNA, PGR, PIMREG, PKMYT1, PLCL1, PLEKHH2, PLK1, PLK4, PLP2, POLA2, POLD2, PPM1K, PRC1, PREX1, PRMT1, PRMT5, PRPF4, PRR11, PTGER3, PTMA, PTTG1,
RACGAP1, RAD54B, RALGPS2, RAN, RANBP1, RBL1, RERG, RFC3, RMI2, RMND1, RNASEH2A, RP11-673C5.1, RPL12, RPL13, RPL14, RPL18, RPL18A, RPL23A, RPL28, RPL29, RPL3, RPL4, RPL7A, RPL8, RPLP0,
RPS14, RPS18, RPS2, RPS5, RRM1, RRM2, S100A14, SACK1D, SF3A2, SGO1, SGO2, SHCBP1, SIAH2, SKA1, SKA2, SKA3, SKP2, SLC7A5, SMC4, SNRPA, SPAG5, SSRP1, ST6GALNAC2, STMN1, SYNPO2,
TACC3, TCF19, TFDP1, TFF1, TK1, TMEM106C, TMPO, TOP2A, TPX2, TRAP1, TRIM28, TRIM59, TRIP13, TROAP, TUBA1B, TUBB, TYMS, UBE2C, UBE2S, UBE2T, UHRF1, WDHD1, WDR76, ZWILCH, ZWINT
